Gene set: BMP2
Species: Homo sapiens
Database: Harmonizome dataset CM4AI KOLF21J CRISPRi Gene Perturbation Atlas
Description: bone morphogenetic protein 2. The protein encoded by this gene belongs to the transforming growth factor-beta (TGFB) superfamily. The encoded protein acts as a disulfide-linked homodimer and induces bone and cartilage formation. [provided by RefSeq, Jul 2008] (NCBI Entrez Gene Database, 650)
Set type: gene perturbation
Association: gene-gene perturbation associations by differential expression of gene A following perturbation of gene B
Measurement: gene expression by RNA-seq

Increased expression (203):
FPR1, IL22RA1, SPINK4, PPBP, NXPH4, PCDHB7, TMEM151A, DPEP2, PCDHGB3, CCL5, AKAP14, UCN, SLC22A16, FER1L6, XPNPEP2, GPR75, HLF, RHOXF2B, BBC3, NAPSA, SLC6A1, LRRC56, PAX3, FAM229A, YY2,
LGI1, PTK6, AVP, CPLX3, KLLN, AIPL1, GABARAP, C1orf146, PTGER2, SLC15A5, ASB17, STAG3, MFAP5, CCDC85A, UNC45B, RFPL3, ABCG5, BSX, RNASE6, TMEM59L, LOC124900192, CABCOCO1, CBLIF, CCN5, SPATS1,
CES4A, GBP6, CLDN16, CAPN9, CD300LF, RNF227, CFAP276, CSNK2A2IP, SPMAP2L, DRC11, DRC5, LOC124903372, SPAAR, SMIM31, PEAK3, ACP4, UNC5CL, FMO2, NR1I3, CD48, IRF8, CCDC18, TMIE, PTPRH, PCDHA3,
RNASE4, LCMT1, LRIT3, SCRT1, SLC2A2, PROZ, OR1C1, DOK7, TIMD4, ZNF862, SEMA3G, TLR8, S1PR4, ISM2, GAL3ST2, F2RL2, MAMLD1, PEBP1, PCDHGA3, LMOD2, ALOXE3, VWA3A, EFHD1, TEKT2, TBC1D10C,
C2orf66, AQP4, MAGEA2B, MR1, HAMP, GP6, TNN, HLA-G, GSTT2B, KCNS1, AQP8, GRIN3A, ZCCHC18, MEIS2, ADCY4, CNGB1, SFTA2, TTC29, MB, GOLGA8N, EIF4E1B, MZB1, ESPNL, KCNA1, INSL6,
ZNF843, SIRPG, CTXN2, ACSBG2, DLX3, SDS, NT5C1B, CTSF, TMPPE, SLC36A3, SLC51B, PPEF2, RP1, ST8SIA4, FITM1, APOL3, GLT6D1, OR11G2, ANGPTL6, OR10G3, GCM1, TRAF3IP3, LAMP3, TAS2R43, XCR1,
CETP, CD80, EPX, PITX3, RDH16, TGM1, KRT17, ZHX2, C17orf107, CLEC2A, ECM1, PTGDR, ALOX5AP, ABCA13, MED9, CD226, DKK2, PRSS57, NODAL, QPRT, WDR5B, FAM209A, STKLD1, NFAM1, CIDEB,
ZNF12, HDHD3, USP49, FBXW8, UNC13C, CLIP4, OVGP1, ZNF660-ZNF197, UCHL3, PRPF40A, PARD6G, LEPROT, MFHAS1, N4BP2L2, TRMT11, WDR53, SYNE4, GAREM2, CRY1, RBM42, CYP4V2, TMEM26, C8orf76, HINFP, COMMD10,
PALS1, CCZ1, EIF4ENIF1

Decreased expression (87):
FAM240C TM4SF1 STRIP2 ESRRB RGL4 PHYHIPL GMNN TBC1D4 OSMR ZNF804A HPGD NKD1 WAS MMRN2 KCNK15 WNT3A ZEB2 DHX57 ITPRID2 TRIM38 RGS20 PGLYRP1 C1orf167 TACSTD2 PTPRM
TRANK1 ARHGDIB HRH3 HMGCLL1 ABCC3 LRRD1 HPCAL4 PPP1R36 CELSR2 SERPIND1 XK CDR2L SDCCAG8 OR4D1 ATP10B MKNK1 BAIAP2L2 CIROZ RASGRP2 ARHGAP20 TSPAN10 TBXA2R ASAH2 CEP170 POTEI
BOLL DAND5 TRHR DDX60 PDIA3 CDH23 BCL9 SMARCA2 DDOST ZNF790 NET1 DFFA SMIM24 MEST ADORA2A DHRS13 RAB24 VPS13C POFUT2 SCML2 HERC1 TPST1 HMGN1 FOSL2 F13A1
ATP6V1D PPP1R10 SNAPC5 NUDCD1 PIAS1 PARP1 APBB1 EPHB6 NDRG2 ANP32A ZC3H13 SSTR2
